Cepharanthine_A-427
Homo sapiens, Harmonizome dataset Tahoe Therapeutics Tahoe 100M Perturbation Atlas

Cepharanthine perturbation in A-427 cell line (Tahoe Therapeutics)

Set type: drug perturbation
Association: gene-drug perturbation associations by differential expression of gene following drug perturbation
Measurement: gene expression by RNA-seq

Increased expression (100):
AREG SCD CCN2 TMEM41B NLGN1 YBX3 CALR HSPA9 EEF2 RTN4 FTH1 MKI67 ACTG1 POLR2A HSPA8 HSP90AA1 UAP1 MAP1B EIF4B NCAPD2 CCNL1 CRIM1 RPL3 SRRM2 SMURF2
AKAP12 MARCHF4 EHBP1L1 RRM2 TPM3 ANKRD11 EZR YBX1 FUS HMGCS1 SNCA MAGEA4 PIP5K1A FADS2 ERBIN P4HB DDX39B POTEF MYH9 EDARADD SMC4 ANKRD12 PSMA7 OLR1 FDPS
HNRNPUL1 RNF213 FLNA FTL GARS1 NCOR2 GFPT1 EGR1 KIF18B PPP1R15A RACGAP1 TPI1 NFE2L1 HIVEP2 KMT2D MCL1 FAT1 ATP11A RBMX HNRNPA1 EEF1G ANKRD36 SMC1A YWHAZ SFTPA2
STMN1 FASN NPC1 HMGCR NUMA1 KIF1A GJA1 TUBB6 IDI1 CEP250 SPTBN1 TJP1 HNRNPA3 EIF2S2 SPIRE1 RPN1 CUBN BRD2 YEATS2 AAK1 GOLT1A RPS19 FDFT1 EIF5 DBN1

Decreased expression (100):
- SEMA3A (semaphorin 3A)
- EHBP1 (EH domain binding protein 1)
- HMGA2 (high mobility group AT-hook 2)
- VIM (vimentin)
- ROBO2 (roundabout guidance receptor 2)
- PDE4D (phosphodiesterase 4D)
- RPS27A (ribosomal protein S27a)
- MGAT4C (MGAT4 family member C)
- TAS2R14 (taste 2 receptor member 14)
- ZNF804A (zinc finger protein 804A)
- HSPA5 (heat shock protein family A (Hsp70) member 5)
- NAP1L1 (nucleosome assembly protein 1 like 1)
- ASPH (aspartate beta-hydroxylase)
- STARD4 (StAR related lipid transfer domain containing 4)
- PCDH7 (protocadherin 7)
- LRRTM4 (leucine rich repeat transmembrane neuronal 4)
- NHSL1 (NHS like 1)
- SERPINB2 (serpin family B member 2)
- PTGES3 (prostaglandin E synthase 3)
- ZBTB20 (zinc finger and BTB domain containing 20)
- CLDN1 (claudin 1)
- CXADR (CXADR cell adhesion molecule)
- IFIH1 (interferon induced with helicase C domain 1)
- HSP90B1 (heat shock protein 90 beta family member 1)
- CANX (calnexin)
- UBC (ubiquitin C)
- SPDYA (speedy/RINGO cell cycle regulator family member A)
- MMP12 (matrix metallopeptidase 12)
- BIRC6 (baculoviral IAP repeat containing 6)
- GAPDH (glyceraldehyde-3-phosphate dehydrogenase)
- SYT1 (synaptotagmin 1)
- ERRFI1 (ERBB receptor feedback inhibitor 1)
- AP3B1 (adaptor related protein complex 3 subunit beta 1)
- RPS24 (ribosomal protein S24)
- ADGRG6 (adhesion G protein-coupled receptor G6)
- ZSWIM6 (zinc finger SWIM-type containing 6)
- NF1 (neurofibromin 1)
- RAB10 (RAB10, member RAS oncogene family)
- MTAP (methylthioadenosine phosphorylase)
- DPYD (dihydropyrimidine dehydrogenase)
- AHNAK (AHNAK nucleoprotein)
- HSPD1 (heat shock protein family D (Hsp60) member 1)
- CDK6 (cyclin dependent kinase 6)
- NPM1 (nucleophosmin 1)
- S100A6 (S100 calcium binding protein A6)
- DTNA (dystrobrevin alpha)
- LRPPRC (leucine rich pentatricopeptide repeat containing)
- INTS6 (integrator complex subunit 6)
- MBD5 (methyl-CpG binding domain protein 5)
- ELP4 (elongator acetyltransferase complex subunit 4)
- PHLDA1 (pleckstrin homology like domain family A member 1)
- PCNP (PEST proteolytic signal containing nuclear protein)
- MDM2 (MDM2 proto-oncogene)
- VTI1A (vesicle transport through interaction with t-SNAREs 1A)
- GNB1 (G protein subunit beta 1)
- USP34 (ubiquitin specific peptidase 34)
- LRRC23 (leucine rich repeat containing 23)
- TFPI (tissue factor pathway inhibitor)
- RPL34 (ribosomal protein L34)
- REV3L (REV3 like, DNA directed polymerase zeta catalytic subunit)
- CAMKMT (calmodulin-lysine N-methyltransferase)
- RPS12 (ribosomal protein S12)
- SMCHD1 (structural maintenance of chromosomes flexible hinge domain containing 1)
- HDAC9 (histone deacetylase 9)
- RPS8 (ribosomal protein S8)
- ARB2A (ARB2 cotranscriptional regulator A)
- ARL6IP1 (ARL6 interacting reticulophagy regulator 1)
- DIP2B (DIP2 acetate--CoA ligase B (putative))
- ASH1L (ASH1 like histone lysine methyltransferase)
- MARCHF6 (membrane associated ring-CH-type finger 6)
- ARHGAP12 (Rho GTPase activating protein 12)
- RTN3 (reticulon 3)
- HSP90AB1 (heat shock protein 90 alpha family class B member 1)
- RPLP0 (ribosomal protein lateral stalk subunit P0)
- BCHE (butyrylcholinesterase)
- TBL1XR1 (TBL1X/Y related 1)
- FBXO11 (F-box protein 11)
- EPHA5 (EPH receptor A5)
- SNX14 (sorting nexin 14)
- UBE2E2 (ubiquitin conjugating enzyme E2 E2)
- ENO1 (enolase 1)
- LARS1 (leucyl-tRNA synthetase 1)
- SBF2 (SET binding factor 2)
- RYK (receptor like tyrosine kinase)
- MYL12A (myosin light chain 12A)
- HSPA4 (heat shock protein family A (Hsp70) member 4)
- TAF1D (TATA-box binding protein associated factor, RNA polymerase I subunit D)
- MSRB3 (methionine sulfoxide reductase B3)
- BIRC3 (baculoviral IAP repeat containing 3)
- RPS16 (ribosomal protein S16)
- FXR1 (FMR1 autosomal homolog 1)
- ALDH1A1 (aldehyde dehydrogenase 1 family member A1)
- VCL (vinculin)
- VPS8 (VPS8 subunit of CORVET complex)
- ANKIB1 (ankyrin repeat and IBR domain containing 1)
- PHF3 (PHD finger protein 3)
- RPL27A (ribosomal protein L27a)
- CSMD3 (CUB and Sushi multiple domains 3)
- TMEM123 (transmembrane protein 123)
- PDK4 (pyruvate dehydrogenase kinase 4)
